Organism: Mus musculus (genes given as human orthologs)
Source: Harmonizome dataset RummaGEO Gene Perturbation Signatures
Set type: gene perturbation
Association: gene-gene perturbation associations by differential expression of genes across RNA-seq samples from NCBI GEO
Measurement: gene expression by RNA-seq

Increased expression (145):
- SOX5 (SRY-box transcription factor 5)
- COL9A2 (collagen type IX alpha 2 chain)
- TGFBRAP1 (transforming growth factor beta receptor associated protein 1)
- PJA1 (praja ring finger ubiquitin ligase 1)
- NFE2L2 (NFE2 like bZIP transcription factor 2)
- FMO1 (flavin containing dimethylaniline monoxygenase 1)
- SLC25A28 (solute carrier family 25 member 28)
- FHIT (fragile histidine triad diadenosine triphosphatase)
- ATOSB (atos homolog B)
- CEBPE (CCAAT enhancer binding protein epsilon)
- INSL6 (insulin like 6)
- SLC23A2 (solute carrier family 23 member 2)
- PCP4L1 (Purkinje cell protein 4 like 1)
- NPTX1 (neuronal pentraxin 1)
- TUNAR (transmembrane neural differentiation associated intracellular calcium regulator)
- SH3PXD2A (SH3 and PX domains 2A)
- TERT (telomerase reverse transcriptase)
- CPLX3 (complexin 3)
- PLCG1 (phospholipase C gamma 1)
- PGAP2 (post-GPI attachment to proteins 2)
- RAB33A (RAB33A, member RAS oncogene family)
- FMO4 (flavin containing dimethylaniline monoxygenase 4)
- SCNN1A (sodium channel epithelial 1 subunit alpha)
- NISCH (nischarin)
- HSD17B11 (hydroxysteroid 17-beta dehydrogenase 11)
- CYP1B1 (cytochrome P450 family 1 subfamily B member 1)
- UBE2E2 (ubiquitin conjugating enzyme E2 E2)
- SMPD2 (sphingomyelin phosphodiesterase 2)
- ABCD4 (ATP binding cassette subfamily D member 4)
- CYFIP2 (cytoplasmic FMR1 interacting protein 2)
- NOTCH1 (notch receptor 1)
- FAM20B (FAM20B glycosaminoglycan xylosylkinase)
- RNF19B (ring finger protein 19B)
- CA2 (carbonic anhydrase 2)
- MFN2 (mitofusin 2)
- PRAP1 (proline rich acidic protein 1)
- TANGO2 (transport and golgi organization 2 homolog)
- MERTK (MER proto-oncogene, tyrosine kinase)
- LRP4 (LDL receptor related protein 4)
- PMM1 (phosphomannomutase 1)
- ANTXR2 (ANTXR cell adhesion molecule 2)
- ZNF608 (zinc finger protein 608)
- IVD (isovaleryl-CoA dehydrogenase)
- CRYBG1 (crystallin beta-gamma domain containing 1)
- NDRG1 (N-myc downstream regulated 1)
- PRODH (proline dehydrogenase 1)
- MAP3K3 (mitogen-activated protein kinase kinase kinase 3)
- EMC1 (ER membrane protein complex subunit 1)
- MIIP (migration and invasion inhibitory protein)
- CYP19A1 (cytochrome P450 family 19 subfamily A member 1)
- SNX30 (sorting nexin family member 30)
- GRM2 (glutamate metabotropic receptor 2)
- ADGRF5 (adhesion G protein-coupled receptor F5)
- XDH (xanthine dehydrogenase)
- ACP2 (acid phosphatase 2, lysosomal)
- ISM2 (isthmin 2)
- CPSF4L (cleavage and polyadenylation specific factor 4 like)
- TCF15 (transcription factor 15)
- HTATIP2 (HIV-1 Tat interactive protein 2)
- ABCG8 (ATP binding cassette subfamily G member 8)
- ENTPD5 (ectonucleoside triphosphate diphosphohydrolase 5)
- CDIP1 (cell death inducing p53 target 1)
- IGF2R (insulin like growth factor 2 receptor)
- NUCB1 (nucleobindin 1)
- FNDC9 (fibronectin type III domain containing 9)
- SPATA25 (spermatogenesis associated 25)
- CYP1A1 (cytochrome P450 family 1 subfamily A member 1)
- MTX3 (metaxin 3)
- SLC26A11 (solute carrier family 26 member 11)
- AREL1 (apoptosis resistant E3 ubiquitin protein ligase 1)
- ABHD6 (abhydrolase domain containing 6, acylglycerol lipase)
- TMEM74 (transmembrane protein 74)
- SLC46A3 (solute carrier family 46 member 3)
- USP18 (ubiquitin specific peptidase 18)
- MAN2B1 (mannosidase alpha class 2B member 1)
- TUBA8 (tubulin alpha 8)
- TMEM86B (transmembrane protein 86B)
- MYORG (myogenesis regulating glycosidase)
- SECISBP2L (SECIS binding protein 2 like)
- ACER2 (alkaline ceramidase 2)
- TENM3 (teneurin transmembrane protein 3)
- PGRMC1 (progesterone receptor membrane component 1)
- AHRR (aryl hydrocarbon receptor repressor)
- AQP9 (aquaporin 9)
- ADARB1 (adenosine deaminase RNA specific B1)
- ZMAT4 (zinc finger matrin-type 4)
- C1QBP (complement C1q binding protein)
- MYLK (myosin light chain kinase)
- SYT1 (synaptotagmin 1)
- NIM1K (NIM1 serine/threonine protein kinase)
- GTF2I (general transcription factor IIi)
- SUN3 (Sad1 and UNC84 domain containing 3)
- TNFRSF19 (TNF receptor superfamily member 19)
- RALGPS2 (Ral GEF with PH domain and SH3 binding motif 2)
- MOCS1 (molybdenum cofactor synthesis 1)
- ESRRG (estrogen related receptor gamma)
- PLOD1 (procollagen-lysine,2-oxoglutarate 5-dioxygenase 1)
- NDOR1 (NADPH dependent diflavin oxidoreductase 1)
- CD36 (CD36 molecule (CD36 blood group))
- UNC13C (unc-13 homolog C)
- KCNT1 (potassium sodium-activated channel subfamily T member 1)
- KIAA1549 (KIAA1549)
- FER1L6 (fer-1 like family member 6)
- PLSCR2 (phospholipid scramblase 2)
- EXOC3 (exocyst complex component 3)
- ALDH16A1 (aldehyde dehydrogenase 16 family member A1)
- LRRC40 (leucine rich repeat containing 40)
- FBXW9 (F-box and WD repeat domain containing 9)
- HTRA4 (HtrA serine peptidase 4)
- GCDH (glutaryl-CoA dehydrogenase)
- VWC2L (von Willebrand factor C domain containing 2 like)
- NLRC5 (NLR family CARD domain containing 5)
- PCSK6 (proprotein convertase subtilisin/kexin type 6)
- RASL12 (RAS like family 12)
- ZNF512B (zinc finger protein 512B)
- KAT6B (lysine acetyltransferase 6B)
- HSPA2 (heat shock protein family A (Hsp70) member 2)
- SHMT2 (serine hydroxymethyltransferase 2)
- MMS19 (MMS19 cytosolic iron-sulfur assembly component)
- PPP1R42 (protein phosphatase 1 regulatory subunit 42)
- DYM (dymeclin)
- CHIC1 (cysteine rich hydrophobic domain 1)
- CNGB3 (cyclic nucleotide gated channel subunit beta 3)
- ABCC3 (ATP binding cassette subfamily C member 3)
- USP22 (ubiquitin specific peptidase 22)
- SLC22A4 (solute carrier family 22 member 4)
- NAV2 (neuron navigator 2)
- LIMS2 (LIM zinc finger domain containing 2)
- BRPF3 (bromodomain and PHD finger containing 3)
- LRRC8C (leucine rich repeat containing 8 VRAC subunit C)
- BCL9 (BCL9 transcription coactivator)
- TMEM200C (transmembrane protein 200C)
- KREMEN1 (kringle containing transmembrane protein 1)
- IL18RAP (interleukin 18 receptor accessory protein)
- PKP1 (plakophilin 1)
- CDCP1 (CUB domain containing protein 1)
- CASP6 (caspase 6)
- PLA2G12A (phospholipase A2 group XIIA)
- WIPF3 (WAS/WASL interacting protein family member 3)
- NBEAL2 (neurobeachin like 2)
- SLC1A2 (solute carrier family 1 member 2)
- PERP (p53 apoptosis effector related to PMP22)
- CYB5A (cytochrome b5 type A)
- TCF7L2 (transcription factor 7 like 2)
- LTA (lymphotoxin alpha)

Decreased expression (84):
- ABHD17B (abhydrolase domain containing 17B, depalmitoylase)
- ACBD3 (acyl-CoA binding domain containing 3)
- ACSL3 (acyl-CoA synthetase long chain family member 3)
- ACSL4 (acyl-CoA synthetase long chain family member 4)
- ANKS4B (ankyrin repeat and sterile alpha motif domain containing 4B)
- ATXN3 (ataxin 3)
- B3GAT3 (beta-1,3-glucuronyltransferase 3)
- BBS10 (Bardet-Biedl syndrome 10)
- BMPR2 (bone morphogenetic protein receptor type 2)
- C1orf74 (chromosome 1 open reading frame 74)
- CACNA1B (calcium voltage-gated channel subunit alpha1 B)
- CACYBP (calcyclin binding protein)
- CCT4 (chaperonin containing TCP1 subunit 4)
- CELA1 (chymotrypsin like elastase 1)
- CENPL (centromere protein L)
- CHTOP (chromatin target of PRMT1)
- CKS2 (CDC28 protein kinase regulatory subunit 2)
- CMYA5 (cardiomyopathy associated 5)
- CNOT6L (CCR4-NOT transcription complex subunit 6 like)
- CSAD (cysteine sulfinic acid decarboxylase)
- CUL7 (cullin 7)
- DBI (diazepam binding inhibitor, acyl-CoA binding protein)
- DYNLT3 (dynein light chain Tctex-type 3)
- ELOVL2 (ELOVL fatty acid elongase 2)
- ETFBKMT (electron transfer flavoprotein subunit beta lysine methyltransferase)
- FADS1 (fatty acid desaturase 1)
- FADS2 (fatty acid desaturase 2)
- FGD6 (FYVE, RhoGEF and PH domain containing 6)
- FGFR1OP2 (FGFR1 oncogene partner 2)
- FIP1L1 (factor interacting with PAPOLA and CPSF1)
- HAUS3 (HAUS augmin like complex subunit 3)
- HEATR4 (HEAT repeat containing 4)
- HNRNPA3 (heterogeneous nuclear ribonucleoprotein A3)
- HSPB1 (heat shock protein family B (small) member 1)
- IMPA1 (inositol monophosphatase 1)
- MAPK13 (mitogen-activated protein kinase 13)
- MIB1 (MIB E3 ubiquitin protein ligase 1)
- MMD2 (monocyte to macrophage differentiation associated 2)
- NAP1L1 (nucleosome assembly protein 1 like 1)
- NDUFA2 (NADH:ubiquinone oxidoreductase subunit A2)
- NDUFS4 (NADH:ubiquinone oxidoreductase subunit S4)
- NIT1 (nitrilase 1)
- OAF (out at first homolog)
- PGLYRP2 (peptidoglycan recognition protein 2)
- PIM2 (Pim-2 proto-oncogene, serine/threonine kinase)
- PNPLA7 (patatin like domain 7, lysophospholipase)
- PRAF2 (PRA1 domain family member 2)
- PRXL2A (peroxiredoxin like 2A)
- PTGES3 (prostaglandin E synthase 3)
- RABGAP1L (RAB GTPase activating protein 1 like)
- RETREG3 (reticulophagy regulator family member 3)
- RPL5 (ribosomal protein L5)
- RPRD1A (regulation of nuclear pre-mRNA domain containing 1A)
- RSF1 (remodeling and spacing factor 1)
- SEC62 (SEC62 preprotein translocation factor)
- SELENOP (selenoprotein P)
- SEPTIN7 (septin 7)
- SET (SET nuclear proto-oncogene)
- SGPP1 (sphingosine-1-phosphate phosphatase 1)
- SIAH2 (siah E3 ubiquitin protein ligase 2)
- SLC30A9 (solute carrier family 30 member 9)
- SMIM10L1 (small integral membrane protein 10 like 1)
- SNRPE (small nuclear ribonucleoprotein polypeptide E)
- SNRPG (small nuclear ribonucleoprotein polypeptide G)
- SNU13 (small nuclear ribonucleoprotein 13)
- SNX18 (sorting nexin 18)
- SPEF1 (sperm flagellar and cilia associated 1)
- ST6GALNAC6 (ST6 N-acetylgalactosaminide alpha-2,6-sialyltransferase 6)
- STARD4 (StAR related lipid transfer domain containing 4)
- SUCLA2 (succinate-CoA ligase ADP-forming subunit beta)
- SZRD1 (SUZ RNA binding domain containing 1)
- TIMM17B (translocase of inner mitochondrial membrane 17B)
- TLCD2 (TLC domain containing 2)
- TM2D3 (TM2 domain containing 3)
- TMEM14A (transmembrane protein 14A)
- TMEM167B (transmembrane protein 167B)
- TMEM98 (transmembrane protein 98)
- VDAC3 (voltage dependent anion channel 3)
- WDR55 (WD repeat domain 55)
- YIPF4 (Yip1 domain family member 4)
- ZBTB37 (zinc finger and BTB domain containing 37)
- ZBTB7C (zinc finger and BTB domain containing 7C)
- ZFX (zinc finger protein X-linked)
- ZNRF2 (zinc and ring finger 2)

Set: GSE191138_2_v_4_fmo3_mouse
wt coil strain c57bl6/j liver fmo3+/+ corn oil vehicle vs ko tcdd strain c57bl6/j liver fmo3 / (RummaGEO, )
Study: GSE191138
Link: https://rummageo.com/term-search?q=GSE191138
